NRBP1 knockdown 96h A375
Homo sapiens, Enrichr library L1000 Kinase and GPCR Perturbations

Set type: genes differentially expressed after knockdown, knockout, mutation or overexpression of the named gene
Resource: https://clue.io/

Up-regulated or higher (300):
ABCA2, ADAMTS6, ADAMTSL2, ADCY9, AGPAT4, AKAP5, AKAP9, AKIRIN2-AS1, ALX3, AMELX, ANKMY1, AP4E1, APC2, ARHGEF12, ART4, ASB1, ATF7, ATG2B, ATP1B4, ATP6V0A2, ATPAF2, B3GALT5, BARX1, BPNT1, BPY2,
BRD9, BRSK2, BTBD18, BTNL2, BTRC, C13ORF41, C1QTNF1, C2CD2L, C3orf36, C5AR2, C6orf15, CACNA1B, CACNA1C, CACNA1E, CACNG1, CAPN9, CAV3, CCDC33, CCDC82, CD84, CDC14A, CEP104, CEP164, CHN2, CHRM2,
CHRNA1, CHRNA10, CHRNB3, CHRNE, CLEC4M, CNOT4, COLEC10, CPLX2, CRIP1, CRX, CRYBA4, CRYGA, CUL5, CYP2B6, CYP2C18, CYP2C19, DCLK2, DGCR8, DHODH, DMPK, DMWD, DOCK5, DOP1A, ENTPD2, EPO,
EPS15L1, ERC1, ESRRB, ESS2, FABP2, FAM106A, FAM110D, FCN2, FGF21, FGF22, FGF5, FLJ11292, FLJ20712, FOXC2, FOXD3, FRMD4B, FUT5, G6PC2, GAS8-AS1, GLI1, GLI2, GMEB2, GNAT1, GNAT2, GOLGA8G,
GON4L, GP5, GPATCH4, GPR12, GPR135, GPR50, GPR75, GRAP, GRIA4, GRID2, GRIN2B, GRIP1, GRM1, GUCY2F, GYPE, H2AC15, H2BC11, H2BC17, H2BC3, H3C1, H3C12, H4C1, H4C2, H4C4, H4C6,
HAO2, HBBP1, HES1, HINFP, HS3ST3B1, HTR1A, HTR1E, HYDIN, IDUA, IFNA10, IFNA4, IFNA7, IL36R, IRF2BP1, ITFG2, JPH3, JUN, KCNC2, KCNJ9, KCNK7, KDM8, KIAA1614, KIAA1654, KIF25-AS1, KIR2DL1,
KIR2DS4, KIR3DL1, KLK13, KRT37, LAD1, LGALS13, LINC00474, LINC00652, LINC02249, LOC100128640, LOC100130354, LOC646934, LPA, LPAL2, LRIT1, LSM14A, LTK, LY6G6E, MAPK4, MAPRE3, MAU2, MCF2, MCM3AP, MGAT3, MIER2,
MLL4, MT4, MTHFSD, MTMR8, MYC, MYCT1, MYOG, MZF1, NAG18, NCLN, NMBR, NPAP1, NPAS1, NPHP1, NPRL2, NPY2R, NR5A1, NUDT7, OR2H2, OR7C1, P2RY4, P3H3, PACC1, PAPPA2, PCDHA6,
PCDHB8, PCDHGA11, PCDHGB6, PCDHGC3, PDE5A, PDX1, PIK3R4, PKNOX1, PLEKHH3, POU6F1, PPP2R5A, PPP5C, PRKG1, PRKN, PRO2012, PSG2, PSG3, PTGS2, PTK2B, PTPN1, PVT1, PYGO1, RAD52, RARG, RBPJL,
RGS6, RPS2P45, RPS6KA6, RRN3P1, RXFP3, S100A6, SCN2B, SEC14L3, SENP6, SGCA, SGCD, SIGLEC6, SIPA1L3, SLC12A3, SLC25A30, SLC2A4, SLC49A3, SLC52A1, SLC6A9, SLITRK2, SNIP1, SNTG2, SOX4, SPAG7, SPAM1,
SPIN2A, SQSTM1, ST8SIA2, STRN4, TAAR3P, TACR1, TAS2R13, TAS2R14, TAS2R8, TAS2R9, TBX1, TBX6, TBXA2R, TCL6, TECTA, TERT, TEX11, TEX41, THRA, THRB, TNFSF18, TP73, TPPP, TRBC2, TRIM10,
TRPC5, TTC22, U2AF2, UNC5C, VAC14, WNT6, WNT8B, YIPF2, ZBTB40, ZFHX2, ZFR2, ZNF212, ZNF221, ZNF224, ZNF235, ZNF324, ZNF355P, ZNF440, ZNF471, ZNF549, ZNF749, ZNF79, ZNF835, ZXDB, ZZEF1

Down-regulated or lower (300):
PSMC3IP, TP53BP1, ETNK2, PPIA, AGFG2, VIM, SYCP1, FZR1, ERG28, PRX, AGGF1, LDAH, ZNF143, ACRV1, HDAC3, THOC5, LENEP, MTNR1B, GPLD1, FEZ2, CETN3, DBF4B, RHO, L2HGDH, CYP4F11,
NUP205, LILRA1, ZNF614, EFCAB11, RNF8, ZSCAN2, ATP8A2, SHCBP1L, ALDOC, MRPL33, LILRA2, KCNA2, GFER, ZKSCAN3, FBXW10B, CERK, POMT2, PPP4R2, NEK4, CASP5, NDUFA2, GNAI3, DSN1, AKAP4, MAGEC2,
ATG3, KYAT1, RPLP0, NOL10, UBR7, PTPRJ, MBTPS2, SHMT1, RPA1, PIK3R5, SLC25A10, ENOSF1, GSTZ1, ZNF205-AS1, GTF2H5, ZCCHC4, KANK2, RPS27, FAM114A2, RPS3A, TRIM68, RAD54B, MTHFR, MMP26, DMAC2L,
EMC9, HS3ST1, ZNF839, DNAAF8, API5, ZNF613, SERGEF, TNFRSF8, ABHD8, IRS4, FRMD8, LOC440792, GOLGA2P5, KIR3DX1, IKBKB, ATAD5, SAP30L, RNFT2, RPLP1, YY2, GPX5, AP5S1, GLRA1, CATSPERZ, OR7A5,
TEX13A, HFE, EEF1A1, SNX1, ILK, EZH1, RYK, PDS5A, PLCH1, ST3GAL2, MFAP3, NSL1, RUNX2, CATSPERB, GAPDH, ADARB2, RPS24, GOLGA1, TRAFD1, RFC1, PALB2, MATR3, GTF2A2, WDR77, TEX13B,
RPS13, DDO, ATF6B, ZNF174, KCNN1, ABCD4, NCKIPSD, BRD8, CRYBA1, PAPOLA, CHAF1A, CASP8AP2, COX8A, AKAP13, AP4S1, FARS2, CPT2, TSPY1, ATXN3, RPS15A, ABCD1, AGFG1, CHRNA6, RPL21, PRKAA2,
C22orf31, CCDC40, DUS2, MIR600HG, RPS10, KCNC3, RPL27, ELAC1, CYTH1, GNAT3, SMC2, RAB8B, ASTN2, COA1, NSD1, MYH15, MFN1, SNX4, CINP, OR52A1, SMO, CERS4, RAD51B, RPL32, FOXD2,
LOC51145, RNF126P1, RPL7A, FOXA2, PPCDC, NR6A1, MXD3, ZMYM3, POLDIP3, VAV1, HOXA10, UPK3A, SPACA1, PGK2, ZNF280B, HDAC6, CPSF6, ARL6IP4, CAPRIN1, TRMU, STAMBP, FMO5, RNF14, GTSE1, GNRHR,
IZUMO4, TBL1Y, UNC119, DAG1, ZNF117, EXOG, SRSF1, CD86, PRM1, DNAJC28, NEUROG3, MTNAP1, BUB1, BBS4, TSBP1, PFKFB4, PREX2, FBXO22, RPL41, USP16, NEUROD4, FAM120C, CD80, CATSPERG, RPS15,
LHX5, TRPM8, GLE1, SPRED2, CDKL2, RNASEL, NAGA, KLHL12, FFAR2, METTL13, OSM, PSPN, EXOC2, BACE2, APOL2, YWHAQ, KDM4D, HTR5A, OR5I1, HSD17B11, CTNNA1, POU3F3, CNGB1, AMOT, SLC39A9,
ITGB8, LBR, STX17, PIGO, NRDC, AZGP1P1, IRF5, OR10C1, TADA3, MAP4K2, ZSCAN26, ADAM5, VAPB, CD226, CCHCR1, ZDHHC3, BLVRA, NPR2, CEP152, RPL23A, BFSP2, KIF25, WARS2, INO80D, GIN1,
CADM4, SLC66A3, ABCB7, NDUFB7, E2F1, NECAB2, ONECUT1, L3MBTL1, CDC25C, MCM3, WNT3, KCNAB2, SCNN1D, KTN1, VWA5A, HROB, RPS18, SLC2A8, RORB, SEC22A, CRYGC, LIG3, CBL, PPP2R5D, IFNA1
